Organism: Homo sapiens
Source: Harmonizome dataset CMAP Signatures of Differentially Expressed Genes for Small Molecules
Set type: small molecule perturbation
Association: gene-small molecule associations by differential expression of gene following small molecule perturbation
Measurement: gene expression by microarray

Increased expression (100):
AFAP1 AGR2 AHSA1 ALDH3B1 APP ARMC8 B9D1 BAG3 C3AR1 CACYBP CAP2 CASP1 CCN2 CD55 CD68 CEACAM3 CEP152 CHORDC1 CPEB1 CPM CSRP2 CTH DMBT1 DNAJA1 DNAJB1
DNAJB4 DUSP1 DYNC1LI2 EPS15L1 FASTKD2 FGFR1 FLVCR2 GABARAPL1 HERC4 HERPUD1 HNRNPA1 HNRNPD HSP90B1 HSPA1A HSPA4L HSPA5 HSPA6 HSPB1 HSPB8 HSPH1 IFI44 IL11 IL15 IL1A IL7R
KCNMA1 KRT6A LOC100286895 MANF MED6 MMP16 MRNIP MUC5B NACA NAP1L2 NNMT NR4A2 PDZD2 PGAP1 PHF14 POGZ PRB1 PTAFR PTGES PTGS2 PTHLH RABEP1 RGS14 RNF216 RPL10
RPL15 RPS9 RTEL1 SAT1 SAXO6 SDF2L1 SENP6 SERPINH1 SLC7A11 SMG5 STIP1 STK17A SUGP1 TIMM50 TMEM209 UBB URB1 WDR33 YTHDC2 ZC3HAV1 ZNF227 ZNF277 ZNF747 ZNF76 ZSCAN26

Decreased expression (99):
- EFNA3 (ephrin A3)
- AHDC1 (AT-hook DNA binding motif containing 1)
- ZC3H3 (zinc finger CCCH-type containing 3)
- KIZ (kizuna centrosomal protein)
- ORC1 (origin recognition complex subunit 1)
- MICU1 (mitochondrial calcium uptake 1)
- CUEDC1 (CUE domain containing 1)
- TMEM120B (transmembrane protein 120B)
- NDE1 (nudE neurodevelopment protein 1)
- C1QTNF1 (C1q and TNF related 1)
- LDAF1 (lipid droplet assembly factor 1)
- NFIX (nuclear factor I X)
- IRGQ (immunity related GTPase Q)
- DENND4B (DENN domain containing 4B)
- GBX2 (gastrulation brain homeobox 2)
- RIPK1 (receptor interacting serine/threonine kinase 1)
- MAST3 (microtubule associated serine/threonine kinase 3)
- ROGDI (rogdi atypical leucine zipper)
- C11orf68 (chromosome 11 open reading frame 68)
- TRIP10 (thyroid hormone receptor interactor 10)
- P2RX5 (purinergic receptor P2X 5)
- TBC1D8B (TBC1 domain family member 8B)
- CHPF (chondroitin polymerizing factor)
- TPCN1 (two pore segment channel 1)
- SF3B4 (splicing factor 3b subunit 4)
- PKM (pyruvate kinase M1/2)
- ZBTB44 (zinc finger and BTB domain containing 44)
- VPS33A (VPS33A core subunit of CORVET and HOPS complexes)
- ZNF408 (zinc finger protein 408)
- TEAD3 (TEA domain transcription factor 3)
- KDM3A (lysine demethylase 3A)
- HILPDA (hypoxia inducible lipid droplet associated)
- ACBD4 (acyl-CoA binding domain containing 4)
- PELP1 (proline, glutamate and leucine rich protein 1)
- PLEKHA2 (pleckstrin homology domain containing A2)
- ELP6 (elongator acetyltransferase complex subunit 6)
- SEC61A2 (SEC61 translocon subunit alpha 2)
- NSMF (NMDA receptor synaptonuclear signaling and neuronal migration factor)
- PRICKLE3 (prickle planar cell polarity protein 3)
- SCAMP5 (secretory carrier membrane protein 5)
- P2RY2 (purinergic receptor P2Y2)
- EEF1A2 (eukaryotic translation elongation factor 1 alpha 2)
- ISYNA1 (inositol-3-phosphate synthase 1)
- FUZ (fuzzy planar cell polarity protein)
- IER2 (immediate early response 2)
- FGF1 (fibroblast growth factor 1)
- VEGFA (vascular endothelial growth factor A)
- RGS17 (regulator of G protein signaling 17)
- RBM42 (RNA binding motif protein 42)
- CCP110 (centriolar coiled-coil protein 110)
- TAGLN (transgelin)
- RAB4B (RAB4B, member RAS oncogene family)
- HMGA2 (high mobility group AT-hook 2)
- CNN2 (calponin 2)
- CYP1A1 (cytochrome P450 family 1 subfamily A member 1)
- SLC9A1 (solute carrier family 9 member A1)
- PBX3 (PBX homeobox 3)
- PLCG2 (phospholipase C gamma 2)
- HECTD3 (HECT domain E3 ubiquitin protein ligase 3)
- PSKH1 (protein serine kinase H1)
- PC (pyruvate carboxylase)
- ZNF574 (zinc finger protein 574)
- IL32 (interleukin 32)
- NFKBIA (NFKB inhibitor alpha)
- METTL25B (methyltransferase like 25B)
- DTL (denticleless E3 ubiquitin protein ligase adapter)
- PRR15L (proline rich 15 like)
- CRABP2 (cellular retinoic acid binding protein 2)
- ANKZF1 (ankyrin repeat and zinc finger peptidyl tRNA hydrolase 1)
- PCBP4 (poly(rC) binding protein 4)
- SUN2 (Sad1 and UNC84 domain containing 2)
- ARHGEF28 (Rho guanine nucleotide exchange factor 28)
- BMP2 (bone morphogenetic protein 2)
- FSTL3 (follistatin like 3)
- LPAR3 (lysophosphatidic acid receptor 3)
- CDKN1A (cyclin dependent kinase inhibitor 1A)
- WEE1 (WEE1 G2 checkpoint kinase)
- SULT1A2 (sulfotransferase family 1A member 2)
- IFI6 (interferon alpha inducible protein 6)
- TNFRSF11A (TNF receptor superfamily member 11a)
- DGKZ (diacylglycerol kinase zeta)
- HOXC13 (homeobox C13)
- MYL9 (myosin light chain 9)
- FOSL1 (FOS like 1, AP-1 transcription factor subunit)
- VAT1 (vesicle amine transport 1)
- RPL13P5 (ribosomal protein L13 pseudogene 5)
- PIK3R2 (phosphoinositide-3-kinase regulatory subunit 2)
- EEF2KMT (eukaryotic elongation factor 2 lysine methyltransferase)
- TRIM21 (tripartite motif containing 21)
- DRAP1 (DR1 associated protein 1)
- PAK3 (p21 (RAC1) activated kinase 3)
- CHKB (choline kinase beta)
- CNNM4 (cyclin and CBS domain divalent metal cation transport mediator 4)
- IL4R (interleukin 4 receptor)
- BMP4 (bone morphogenetic protein 4)
- ADRB2 (adrenoceptor beta 2)
- NDRG1 (N-myc downstream regulated 1)
- LY6E (lymphocyte antigen 6 family member E)
- E2F8 (E2F transcription factor 8)

Gene set: tanespimycin-1218
